Gene set: Trichostatin A Skeletal muscle 0.6 mg-Kg-day GSE51933
Species: Mus musculus
Database: Enrichr library RNA-Seq Disease Gene and Drug Signatures from GEO
Study: GSE51933
Set type: genes differentially expressed between conditions of a GEO RNA-seq study
Resource: http://www.ncbi.nlm.nih.gov/geo/

Up-regulated or higher (495):
Prmt2ip, Ltap1, 6820431F20Rik, Abcd3, Abcf3, Abhd16a, Abracl, Acaa1a, Acsl5, Acvr2b, Adam12, Adamts17, Adamtsl4, Adcy3, Adgra2, Aff3, Aff4, Ahi1, Aif1l, Aig1, Akap10, Akirin2, Ampd2, Ank1, Ankrd12,
Ankrd40, Ankzf1, Ap1ar, Appl2, Arhgap18, Arhgap24, Arhgef18, Arl10, Arl5a, Asb1, Asns, Atg13, Atg14, Atp1a2, Atp5if1, Atp5mk, Atp6v0e, Atp7a, Atpaf2, Atxn3, B330016D10Rik, B3gnt9, B4galt7, Babam1, Bag3,
Bap1, Bend3, Bglap, Bmper, Bnip3l-ps, Bola3, Btg1, C1qb, Cand2, Capn10, Capza1, Carm1, Casq1, Cav3, Ccdc82, Ccdc85b, Cchcr1, Ccl11, Ccl7, Ccn2, Ccnk, Ccnl1, Cd37, Cdc26, Cdc40,
Cdc42, Cdip1, Cebpd, Cep135, Cep89, Chka, Chl1, Ckm, Clasp2, Cln6, Cmpk2, Cmtm4, Cnpy2, Col11a1, Col11a2, Col22a1, Coro1c, Cox10, Cox18, Cpne8, Ctdnep1, Ctsc, Cxcl1, Cxcl2, Cxcr4,
Cxxc1, Cyp20a1, Cyp4v3, Dazap2, Dbi, Dcbld2, Dctn5, Ddx41, Dgcr8, Diaph2, Dio2, Dlgap4, Dmtf1, Dnajc14, Dnm2, Dnpep, Dock2, Dohh, Dolk, Drc3, Dtnb, Dtx4, Dusp1, Dynlt1a, Dyrk1a,
Dyrk1b, Egr3, Eif3i, Eif4e2, Eif4h, Elof1, Elp2, Emc6, Emg1, Entrep3, Epb41, Epb41l2, Epn2, Eps8, Evi2b, Eya3, Fam13c, Fam171a1, Fam20c, Fancg, Fbln7, Fbxo22, Fbxo40, Fbxo9, Fbxw7,
Fgf7, Fhip1b, Fmod, Fmr1, Fndc3a, Fos, Fosl2, Fxyd6, Fyb1, Fzd4, Gabra3, Gadd45a, Gatad2b, Gba1, Gclc, Gfod1, Gga3, Gigyf2, Glyr1, Gm10182, Gm10233, GM10717, Uba52rt, Gm11975, Zfp268,
Gm15500, Gm15682, Tent2-ps1, Naa12, GM20390, Anxa11, Gm28438, Gm28635, Gm37102, Gm44821, Gm4617, Gm4631, Gm5526, Gm5837, Gm5884, Gm6483, Gm6641, Gm7336, Gm8566, Rbx1-ps, Golim4, Gpr132, Gpx4, Grk1, Grm5,
Gtf2e1, Gtf2f2, Gtpbp3, Gzf1, H2bc8, H3c6, Hebp1, Hectd3, Hes7, Hint2, Hlf, Hmgn3, Hmgn5, Hnrnpa1, Hnrnpa3, Hnrnph3, Hoxc11, Hras, Hsd17b12, Hspa1a, Htra2, Iffo2, Ifih1, Ifitm7, Ifngr2,
Insig2, Irf1, Iscu, Itgb5, Jarid2, Jmjd1c, Junb, Kars1, Kcnma1, Kctd3, Keap1, Klf6, Klhl41, Klra2, Kmt5b, Las1l, Lbx1, Lims1, Litaf, Lpcat4, Lrch2, Lrp3, Lrp5, Lsm14b, Lta4h,
Luc7l, Ly6c2, Lysmd2, Maf, Maff, Mafg, Mageb3, Map2k3, Map3k11, Map6, Mapkapk5, Mdga1, Mdk, Mdn1, Me1, Me2, Med12, Med20, Mef2c, Mgp, Mki67, Mkx, Morc2a, Mospd1, Mrpl36,
Mrps26, Ms4a6c, Ms4a6d, mt-Co2, mt-Cytb, mt-Nd1, mt-Nd5, Mtpn, Myd88, Myh4, Naa15, NAT6, Nat10, Nav2, Nbr1, Ncf2, Nckap1l, Ndor1, Ndrg3, Ndufs8, Nelfa, Neurl4, Nfam1, Ngp, Nlgn2,
Nlrc5, Nnmt, Noc3l, Npc1, Npr2, Nr4a1, Ntf3, Oaz1-ps, Oaz2-ps, Obscn, Oga, Orc5, Osbpl8, Pacsin3, Paip2, Paqr6, Parp6, Pcdh17, Pcdhga8, Pcsk5, Pde5a, Pds5a, Pdxk, Pdzd8, Per1,
Pfkfb3, Pggt1b, Pgm2, Phb2, Phf2, Phlda1, Phospho1, Pign, Pigv, Pip5k1c, Pla2g7, Plcg2, Plin2, Poglut2, Pou3f1, Prkaa1, Prmt6, Prpf19, Prrc1, Psg16, Psma5, Psmd7, Ptger4, Ptprs, Rab11fip3,
Rab33b, Rab3gap2, Rab7b, Rad23a, Raly, Rangrf, Rars1, Rasal2, Rb1cc1, Rbbp9, Rbl1, Rbm6, Rcan1, Rcc2, Rchy1, Retnlg, Rfc5, Rfwd3, Rgmb, Rhpn2, Ripor2, Rlim, Rnaset2b, Rnf114, Rnf150,
Rnf20, Rnf215, Rnpepl1, Rock2, Rpa1, Rpl17-ps8, Rpl19, Rpl27a, Rpl38, Rpl7, Rreb1, Rspry1, Rtf2, Rusc2, S100a13, Satb1, Scfd2, Sdc1, Sdhaf2, Sdhc, Sec14l1, Secisbp2l, Selenoo, Senp3, Serpine1,
Sgms2, Sh2b3, Sh3bgrl, Shroom4, Sike1, Sirt7, Slc11a1, Slc25a46, Slc2a10, Slc30a4, Slc35a4, Slc5a3, Slc7a6, Smarca5-ps, Smox, Smug1, Socs2, Sort1, Spaca6, Spcs2-ps, Spp1, Srm, Srpx2, St6galnac2, Stat5a,
Stbd1, Stk26, Suds3, Svil, Syngap1, Synm, Taf5l, Tamalin, Tbc1d1, Tbc1d5, Tbc1d8b, Tbx18, Tecr, Tenm3, Tex2, Tgfb1, Thbs1, Them6, Thoc2, Tlr9, Tma16, Tmbim1, Tmx3, Tnfsf12, Tnpo3,
Topbp1, Trmt112, Trmt5, Trpt1, Tsc22d1, Tspan13, Tspo, Txndc15, Txnrd1, Ube2i, Ube2l6, Ubn1, Ubxn2a, Unc93b1, Usp38, Usp5, Utp14b, Vars1, Vasp, Vps29, Vps33a, Vps4a, Vrk3, Wars1, Wdhd1,
Xpnpep3, Xrcc1, Zbtb37, Zc3h11a, Zc3h18, Zfand1, Zfand3, Zfp345, Zfp36, Zfp420, Zfp455, Zfp532, Zfp646, Zfp780b, Zfp862-ps, Zfp870, Zfp954, Zmpste24, Zmym6, Zranb2

Down-regulated or lower (496):
Pls3, Clcn4, Cnot1, Laptm4a, Rpl37a, Svep1, Tpm4, Flna, Tm9sf2, Dapk1, Eef2, P4ha1, Celf2, Pdzd2, Dusp7, Gm28661, Tnxb, Igfbp4, Pcolce, Kank2, Ireb2, Adgrd1, Clic4, Trip12, Usp9x,
Cd248, Aldoa, Pi16, Plpp3, Calr, Kpnb1, Fat1, Lnpep, Jak1, Dpt, Ddr2, Arf4, Col5a2, Col6a6, Ly6a, Col15a1, Sptan1, Tcf4, Hspg2, Txnip, Sparc, Pafah1b1, Serinc3, Loxl1, Man2a2,
Nrp1, Rpn2, Rps4x, Ptms, Lpl, Serpinh1, Stt3b, Grn, Bmpr2, Aoc3, Myh11, B2m, Pcbp2, Smg1, Anxa2, Bltp2, Ttn, Gpc3, Atp2b1, Ccny, Plxnd1, Serpinf1, Ssc5d, Pam, Kdelr2,
Ppp1r2, Marcks, Fndc1, Lamc1, Eef1a1, Nfib, Nadk, Tmed2, Pxdn, Txndc5, Fgfr1, Bsg, Tgfbr3, Wasf2, Npr1, Myl12a, Nbas, Mprip, Gpm6b, Ctsb, Hsp90ab1, Stt3a, Actn1, Hsp90b1, Hectd1,
Atp6-ps, Tardbp, Rps7, Spag9, Col5a3, Ranbp2, Mfap5, Rps8, Birc6, Gnai2, Prelp, Neo1, Ctsl, Capns1, Tapbp, Zbtb20, Mob1a, Pcsk6, Ssr3, Ecm1, Il11ra1, Pdxdc1, Adamtsl1, Akr1a1, Itpripl2,
Ubr4, Fryl, Wls, Hdlbp, Ahnak2, Afdn, Hmcn2, Ppan, Lama2, Sqstm1, Il6st, Ppia, Hnrnpu, Cd47, Csde1, Nucleolin, Cavin1, Adamts12, Hnrnpl, Rpl6, Cdh5, 2410002F23Rik, Eif3f, Igf1, Rpl7a,
Myof, Ptp4a2, Poglut3, Mylk, Add3, Eln, Herc2, Htra3, Rpl17, Dync1h1, Rps3, Gars1, Mest, Sparcl1, Csnk1d, Tnrc18, Prrc2c, Rpl13, Canx, Msn, Abca8a, Ftl1, Lpp, Rtn4, Man2a1,
Nav1, H2-D1, Rps18, Usp7, Pkm, Thbs4, Gnai3, Myh1, Egfr, Ntrk2, Aebp1, Nucb1, Notch2, Rpl3, Lbp, Col4a1, Rhoa, Anpep, Ctsf, Ccdc80, Ap2m1, Rack1, Hba-a2, Ctnnb1, Akap12,
Cfl1, Plau, Spcs2, Rpl4, Hspa5, Iqgap1, Col4a5, Tek, Ptprb, Bgn, Apc, Wwtr1, Vim, Col4a2, Col6a2, Plod1, Csnk1a1, Heg1, Usp34, Snrk, Pdgfra, Tgfbi, Eif4g2, Ano6, Sntb2,
Rps3a2, Cilp, Reep3, Ube4b, Notch3, Ly6e, Scara5, Cd93, Morf4l1, Emp1, Loxl2, Calm2, Ctnnd1, Eng, Col16a1, Adamts2, Emilin1, Actg1, Ywhae, Prpf8, Colgalt1, Fap, Usp19, Abhd2, Zfas1,
Adam19, Antxr1, Prdx1, Gm17131, Map1lc3b, Sec61a1, Eif4a2, Slfn5, Itm2b, Efemp1, Map4k4, Itm2a, Rnf213, Zhx3, Pcdhgc3, Tor1aip1, Kidins220, Col14a1, Fn1, S100a10, Thbs3, Dst, Mmp14, Hspa8, Rrbp1,
C1ra, Serping1, Dcn, Kmt2a, Qki, Abca8b, Gm12174, Rtcb, Cltc, Copb2, Lama4, Eif4a1, Cav1, Gpx3, Ace, Wnk1, Tlcd1, Fkbp9, Tnks2, Huwe1, Olfml2b, Tram1, Bag6, Ddb1, Rplp0,
Atp5f1b, Man1a, Ebf1, Psap, B4galt1, Maged1, Kat7, Syne1, C1s1, Gm44715, Cdkn1c, Rpl18a, Ddx6, Ogn, Apoe, Ywhag, Eno1, Rpl10, Rpl9, Col3a1, Nid1, C4b, Myo1c, Srebf2, Fbn1,
Mxra8, Nopchap1, Psmd3, Mmp3, Kif1b, Anapc2, Amfr, Emilin2, Tpm1, Lpar1, Stx12, Rnase4, Aspn, Papola, Ahnak, Tuba1b, Supt6, Axl, Pdia3, S100a6, Ret, Jun, mt-Co1, Rabggtb, Actr3,
Ltbp4, Plxna1, Eif3a, Pola1, Gm15427, Dstn, Fscn1, Timp2, Tpt1, Tns1, Tnc, Grb10, Gm11560, Thbs2, Amotl1, Arcn1, Adamts5, Col6a1, Lrp1, Myh9, Sec31a, Scn7a, Mmp2, Ywhaz, Ndn,
Hnrnpk, Fermt2, Col5a1, Podn, Dnajc7, Igfbp5, Anp32a, Hook3, Iqsec1, Cd36, Cadm3, Anxa1, Atf5, Rnf225, Trio, C3, Abl1, Plxdc2, Lasp1, Arhgdia, Nap1l1, Cpz, Vcan, Lgals1, Utrn,
Itih5, Bicc1, Slit3, Sfrp2, Htra1, Neb, Nedd4, App, Wdfy3, Ptcd3, Pakap, Itgb1, Dag1, Anxa6, Fip1l1, Nfix, Prg4, Hnrnpa2b1, Lamb2, Myo1e, Fbln2, Flnc, Col1a1, Timp3, Entpd2,
Fstl1, Sf3b1, Ric1, Lima1, Itga11, Rpl5, Col6a3, Purb, Pros1, Nid2, P4hb, Ddx3x, Gm17132, Gnas, Nin, Fndc3b, Fth1, Hp1bp3, Igf2r, Itgav, Lamb1, Acta2, Col1a2, Bmp1, Hmcn1,
Med13l, Sema3c, Csf1, Scd2, Actb, Dpysl2, Sash1, Clmp, Islr, Lum, Tubb5, Cd34, Postn, Eif4g3, Snrpb, Plec, Igfbp6, Srp54a, Gas1, Ubxn4, Rpl13a, Aplp2, Slc25a4, Ntn4, Tuba1a,
Ctdsp2, Tnpo1, Calu, Tgfbr2, Tmsb4x, Pcdh19, Pa2g4, Esyt2, Peg3, Kirrel1, Vps35, Ubc, Abca9, Lamp2, Sptbn1, Akap13, Ptgfrn, Scarb2, Gsn, Nop56, Dnm1
